Organism: Mus musculus
Source: BioGRID ORCS
Library: CRISPRn targeted mouse library (Liu, 2020) (CRISPRn, knockout, Cas9)
Format: Pool, negative selection
Genes scored: 566
Analysis: MaGeCK
Hit criterion: Score.1 (p-Value) < 0.05 AND Score.2 (FDR) < 0.05
Study: Liu X (2020), PMID 32355287

Hits (39):
- Pcna (proliferating cell nuclear antigen): p-Value 4.96e-06
- Pold1 (polymerase (DNA directed), delta 1, catalytic subunit): p-Value 2.48e-05
- Prkdc (protein kinase, DNA activated, catalytic polypeptide): p-Value 6.45e-05
- Fancc (Fanconi anemia, complementation group C): p-Value 0.000144
- Lig4 (ligase IV, DNA, ATP-dependent): p-Value 0.000144
- Hmgb1 (high mobility group box 1): p-Value 0.000213
- Fancf (Fanconi anemia, complementation group F): p-Value 0.000213
- Ube2d3 (ubiquitin-conjugating enzyme E2D 3): p-Value 0.000253
- Fancg (Fanconi anemia, complementation group G): p-Value 0.000253
- Rpa3 (replication protein A3): p-Value 0.000303
- Atr (ataxia telangiectasia and Rad3 related): p-Value 0.000392
- Tonsl (tonsoku-like, DNA repair protein): p-Value 0.000412
- Tfrc (transferrin receptor): p-Value 0.000442
- Xrcc5 (X-ray repair complementing 5): p-Value 0.000471
- Polq (polymerase (DNA directed), theta): p-Value 0.000551
- Pole2 (polymerase (DNA directed), epsilon 2 (p59 subunit)): p-Value 0.000591
- Aptx (aprataxin): p-Value 0.00064
- Smc1a (structural maintenance of chromosomes 1A): p-Value 0.00064
- Mdc1 (mediator of DNA damage checkpoint 1): p-Value 0.00072
- Fancm (Fanconi anemia, complementation group M): p-Value 0.000769
- Cinp (cyclin dependent kinase 2 interacting protein): p-Value 0.000819
- Xrcc1 (X-ray repair complementing 1): p-Value 0.000829
- Topbp1 (topoisomerase (DNA) II binding protein 1): p-Value 0.000888
- Brca2 (breast cancer 2, early onset): p-Value 0.00117
- Smc3 (structural maintenance of chromosomes 3): p-Value 0.0012
- Hinfp (histone H4 transcription factor): p-Value 0.0012
- Tdp2 (tyrosyl-DNA phosphodiesterase 2): p-Value 0.00128
- Smc5 (structural maintenance of chromosomes 5): p-Value 0.00132
- Ssrp1 (structure specific recognition protein 1): p-Value 0.00146
- Rbbp8 (retinoblastoma binding protein 8, endonuclease): p-Value 0.0015
- Trip13 (thyroid hormone receptor interactor 13): p-Value 0.00189
- Rnf8 (ring finger protein 8): p-Value 0.00199
- Apex1 (apurinic/apyrimidinic endonuclease 1): p-Value 0.00224
- Rad9a (RAD9 checkpoint clamp component A): p-Value 0.0023
- Rpa1 (replication protein A1): p-Value 0.00249
- Inip (INTS3 and NABP interacting protein): p-Value 0.00267
- Chaf1b (chromatin assembly factor 1, subunit B): p-Value 0.0028
- Rtel1 (regulator of telomere elongation helicase 1): p-Value 0.00297
- Parp1 (poly (ADP-ribose) polymerase family, member 1): p-Value 0.00311

Screen: Decreased resistance to drug in CH12F3, KU-60019 1 µM
The authors combined chemical screens using 36 DNA-damaging compounds with targeted CRISPR knockout screens focused on 414 DNA repair genes in the mouse CH12F3 lymphoma cell line.
Cells: CH12F3 (Lymphoma Cell Line)
Setup: Drug Exposure, 12 Days, KU-60019 1 µM
Phenotype: response to chemicals
